Organism: Mus musculus
Source: KnockTF
Method: differential expression after knockdown or knockout of a transcription factor or cofactor; direction is not given

Most changed genes, in the source's order (200):
Adamts9, Ly6c2, Gm19461, Snora17, Mup9, Fam174b, Snord42b, Snora15, Mir1949, Mir1981, Mir5127, Mir3083, Snord89, Snora5c, Krtap4-27, Snora61, 1810008I18Rik, Snora36b, Snord52, Snora52, Mir467e, Gm1995, Rhox2b, Snora75, Mir92b,
Mir3059, AF357399, Snora44, Or10u4, Ccdc152, Snord38a, Mir3475, Snord22, Snora31, Snora23, Eogt, Mir343, Snord37, Snora16a, Snora21, Ano1, Snord45b, Mir874, Krtap10-4, Snx25, Mir3081, Gm2897, Mup12, Snora33, Krtap10-34,
Mir5107, Snora81, Snord69, Mir1943, Tmem64, Gm20939, Snord19, Mir3093, Scarna10, Snord1b, Reno1, Snord110, Snord91a, 1700101I11Rik, Mup13, AA543186, Gm14023, Gm3409, Snora43, Or2t49, Hscb, Snord70, Scarna8, Snord72, Cep85l,
Snora20, Gpn2, Snora3, Snord111, Snord42a, Mir5129, Gm3219, Snord92, Mir1249, Plekho2, Rpp25, Mir877, Gm15441, Snord16a, Kifc1, Hrct1, Gm16982, Mir28c, Mir1963, Mir5134, Mir28b, Mir1896, Mir1931, Snord8, Mir1905,
Mir3067, Snord85, Mir3471-1, Snord11, Scarna13, Mir1932, Amd2, Mir1895, Mir1247, Mptx2, Oog3, 2810013P06Rik, Gm11747, Mir1960, Snord43, Gm2518, AV039307, Cyp3a41b, Gm16617, Dohh, Ube3c, Prdm11, Snora34, D5Ertd605e, Mir181d,
Dennd4a, Mir3087, Mir3473c, Snord90, Snord99, Gm10714, 1300002E11Rik, Snord4a, Mir669m-1, Yy2, Mir1899, Atp6v0c-ps2, Mir3089, Snord118, Gm4532, Mir1970, Gm4013, Ildr2, Mir5121, Gm16062, AV051173, Vmn2r45, Mir1983, Gm16861, Pramel57,
Gm17455, Snord49a, Gm15217, Snhg12, Mir5112, Mir467c, Hotair, Emilin1, Msmp, Gm12505, Scarna9, Snora7a, Mir3962, Ldlrap1, Mir1964, Snord88a, Sf3b3, Prkd2, Snord100, F420014N23Rik, Altre, Rex2, Ccdc13, 9530027J09Rik, Mndal,
AI839979, 2900009J06Rik, Dhx32, Gm15706, Stx12, H2-T27, Slfnlnc, Dnajc3, Gm14057, Gm12359, Mir3065, Krtap10-24, AW011738, Gm4285, Imp3, Atg14, Pdzd7, Ces2a, Gm4371, Rell1, Gm10778, Mir3101, Tpsab1, Mir5108, Mob3c

Perturbed factor: Gata4 (DataSet_11_209)
